# Rat thoracicaorta 15 months vs 28 months GDS3077 aging:124

Organism: Rattus norvegicus
Source: Enrichr library Aging Perturbations from GEO
Set type: genes differentially expressed between older and younger samples
Resource: http://www.ncbi.nlm.nih.gov/geo/

Up-regulated or higher (288):
Rpl17, Rps26, Pitx3, Fmod, Rps24l7, Gstm2, Ciao2b, Bnip3l, Cst3, Cacna2d1, Bgn, Pdia3, Lum, Crtap, Lyz2, Timp3, Gas6, Rps29, mt-Co1, Gda, Pdia6, Rpl8, Klf9, Man2b1, Tomm20,
Pmepa1, Atp5mc2, Crabp2, Pcolce, Atp6v1f, Nfix, Anxa2, C4b, Tspan3, Aprt, Pdlim1, Cuta, RGD1562409, Grn, Cfb, Dcn, Cnn3, Bmp6, Fbln5, Uchl1, Gpx7, Dusp6, RT1-T24-4, Ace, Rpl24,
Timp1, Sec62, F2r, Tuba1c, Calr, S100a4, Mgp, Plod2, Rps2, Tcn2, Vat1, Plod3, Pea15, Igfbp6, Rps8, Myl9, Rpl10, Ppib, Rps9, Ppia, Ltbp2, Id3, Rpl32l3, Rt1-ec2, Nupr1,
Akr1b1, B2m, Alpl, Dync1h1, mt-Nd4, Ndrg2, Junb, Col1a2, P4hb, Pecam1, Dapk2, Rpl28, Myl12b, LOC100361259, Eif4g2, Micos13, Vmp1, Gja5, C1qb, Tns3, Fn1, Gaa, Crip2, Mt2, Sod3,
Ctss, Mfge8, Vamp3, Rpl41, Rpl21, RT1-A2, Tubb5, Col1a1, Selenop, Rps27l, Pla2g2a, Cxxc5, Kiaa0040, Slit3, Rab6a, Rab11fip3, Anapc5, Rara, Dusp1, Tmsb10, Fuca1, RT1-A, mt-Nd1, Cdo1, Rps17,
Atp1b3, Rack1, Serping1, Rplp0, Actb, Sult1a1, Akr1a1, Cabin1, Tf, Mmp2, Serpina3n, Cd74, RT1-Cl, Rpl12l2, Col5a2, Rpl35, Postn, RT1-CE12, Atp6v0c, Mup4l1, Calm2, Actg1, Ifitm3, mt-Co2, Aebp1,
Gpx3, LOC687048, Gnai2, Rpl7a, Icam1, Serpine2, Dab2, C1r, Ccn1, Use1, Tuba1a, Gyg1, C1s, Cd151, Arf6, Rcn3, Fgfr1, Ephx1, H1f0, mt-Atp6, Eef1a1, Rpl13a, RT1-CE15, Elob, Rpn2,
Cd63, Rpl14, RT1-Da, Ubb, Ctsl, Rpl29, Srgn, RT1-CE16, Nmt1, Gpc3, Itm2b, Id2, Pam, Rps18, Arpc1b, Vcam1, Tuba1b, Rpl17-ps1, Rpl37, Rps10, Col5a1, Rplp2, Tprg1l, Rps12, Cfd,
Plpp1, Sncg, Serinc3, Rpl27a, RT1-Ba, Tjp1, Tmsb4x, Loxl1, Mmp23, Lgals3bp, Timp2, Col15a1, Sptan1, Hsp90ab1, Ap2m1, Snrpel1, Rpl26, Rabac1, Rpl31, Pabpc4, Spp1, mt-Cytb, Fstl1, Apoe, Golga2,
Mapk3, Rpl23a-ps20, Becn1, Cpq, Comp, LOC100363434, Ywhab, Ucp2, LOC257642, Fblim1, Ddr1, Myl6b, Ccnd1, Arf4, Rpl10a, Gpx1, Cyp2e1, Cyb5r3, Arhgap1, Eln, Fcgrt, Ctsb, Fabp6, Rpl15, Ptgis,
Cpe, Triobp, Eef1g, Cd9, Myl12a, Spint2, Rpl12, Clu, Cryab, Tln1, Igf2r, Fmo1, Nnt, Rpl6, Rpsa, Mafk, Sparcl1, Traf3ip2, Calm1, Gstp1, Eef2, Gas7, Rpl18a, H3f3b, Sparc,
Ssr3, Prnp, Rbpms, Asb2, Rps19, Ahnak, Mt1a, Rpl39, Rps7, mt-Co3, Ppt1, Fabp4, Anxa1

Down-regulated or lower (311):
Acadl, Ndufa9, Acly, Auh, Acadm, Ndufc1, Hbb-b1, Tagln, Cnn1, Ddx3x, Naca, Hsp90aa1, Scd, Tgfb3, Ube2j2, Trap1, Slc25a4, Slc2a4, LOC100362110, Tsc22d1, Ndufc2, Mprip, Capns1, Uqcrfs1, Npy,
Des, Ybx1, Omd, Bkgd, Chkb, Huwe1, Pc, Prmt1, Jtb, Pla2g4a, Acta2, Dnajb5, Cox5a, Mdh1, Tpt1, Grifin, Hes1, Psmd11, Ltbp1, Hnrnpab, Atp5pf, Hspa8, Ndufa5, Gnao1, Sh2b2,
Fabp5, Plekha1, Lamb2, Dnaja1, Col3a1, LOC361942, Hspa1a, Adissp, Higd2a, Serinc1, Ndufv3, Myl6, Slc25a51, Pln, Actg2, Tkt, Scd3, Dlat, Dynlrb1, Mrpl11, Myadm, Rps4x, Cd59b, Pex19, Ppp2r5a,
LOC499355, Zfp580, Anxa6, Tpi1, Aqp7, Ndufb2, Ppif, Hspb6, Itga7, Hspb1, Ywhaz, Gng5, Prkar2b, Cpt2, Coa5, Pkm, Rps3a, Pex6, Vps4a, Rps3, Ndufb9, Cebpb, Mybpc2, Tufm, Acadvl,
Raf1, Ndufb4, Cox8b, Jph2, Eif4h, Tnfrsf11b, LOC100366233, Sod1, Hadhb, mt-Nd5, Dlst, Dbi, Pfn1, Calu, Hbbl1, Cidea, Eno1, P2rx1, Myh11, Cs, Mmp14, Acaa2, Pitpnb, Gucy1a1, Lpl,
Ckm, Slc25a5, Ndufs6, Phb2, Atp5f1d, Cox5b, Hspa1b, Picalm, Aco1, Ppp1cc, Dnajb1, Hprt1, Cox7b, Ctbp1, Fau, Atp1a2, Rpl9, HNRNPA3-PS1, Capn2, Nrn1, Aldoa, Cavin3, Plin2, Hnrnpf, Gpx4,
Tpm1, Psap, Gpd1, Cd36, Nptn, Coxfa4, Pdhb, Acsl1, Ndufa8, Grip2, Tpm2, Me1, Adrb3, Txnip, Rps11, Lipe, Thra, Ppp1cb, Atp5f1e, Aldh7a1, OLR1696, Sh3gl1, Errfi1, Fh, Slc16a1,
Rps15a, Crp, Gpd2, Ucp1, Pdk2, Csrp2, Csrp1, Slc22a3, Ubr5, Pdha1, Ndufb6, LOC100364212, Slc25a3, Selenow, Rps25, G0s2, Gapdh, Idh3g, Ndufs7, Wfdc1, Thrsp, Vdac1, Mtch2, Casq2, Acaca,
Rhob, Ndufb10, Ndufb5, Ndufa3, Pgam1, Ndufab1, Ctdsp1, Sdha, Rpl22, Lbh, Pdk4, Ptk2, Mgst1, Fat1, Ndufb8, Atp5pb, Etfdh, Cox6a1, Slc22a2, Atp5f1a, Svil, Lamc1, Adcy6, Timm17a, Vim,
Prdx3, HBA1, Atp9b, Eef2k, Cpt1b, Fabp3, Atp5f1c, Mrgprf, Cox8a, Rpl19l4, LOC499182, Nme2, Uqcrc2, Acsl5, Cox7a2, Ndufs8, Ldha, Atp2a2, Decr1, Atp5f1b, Nutf2, Cycs, Uqcr11, Ptgs1, Slc25a20,
Idh2, Rps14, Schip1, Prdx1, Fasn, Slc25a1, Hspd1, Pck1, Mgll, Pdlim3, Cbx1, Ywhag, Gys2, Hspe1, Dynll1, Psma7, Etfa, Cyc1, Ndufv2, Impa2, LOC100361879, Atp5po, Ndufb11, Hnrnpu, Iqsec1,
Rpl30, Akr7a2, Ndufa6, Ndufb3, Rasl11b, Psma3, Gdi1, Ptms, Zfp36l1, Lgals1, Rpl5, Itgb1, Rpl23, Aldh2, LOC501503, Mpc1, Cox6b1, Rpl19, Pkia, Nexn, Cox7a2l, Gucy1b1, Rbp4, Suclg1, Rpl36,
Ctsd, Timm23, Mdh2, Pdia4, Taldo1, Ywhah, Gmpr, Aifm1, Atp5pd, Acta1, Ech1

Study: GDS3077
